# BRD-A54927599_-666_HEPG2_6.0_h_10.0_um

Organism: Homo sapiens
Source: Harmonizome dataset LINCS L1000 CMAP Signatures of Differentially Expressed Genes for Small Molecules
Set type: small molecule perturbation
Association: gene-small molecule associations by differential expression of gene following small molecule perturbation
Measurement: gene expression by L1000 assay

Increased expression (83):
S100A10, TACSTD2, NIBAN1, PLIN3, RHOB, LYPD3, SERPINE1, PMEPA1, GABRP, F2RL1, SPTBN1, KRT17, DUSP5, NPC1, PYGB, LBH, VCL, GALNT7, WDR1, FOSL1, KLK10, ACTN1, S100A7, F3, KRT7,
TM4SF1, MALL, SPRR1A, SERPINB3, KRT6B, FLNB, AKAP12, LDLR, KLHL21, PDLIM5, ZYX, HOPX, CXCL8, DUSP3, SLC75A1, CALML5, TSPO, SERPINB5, CD59, CHIC2, CCN1, MAFF, SCG5, KRT14, GRB10,
SFN, HMGCS1, LEF1, TGFA, TXNRD1, AQP3, ATF3, SERPINB2, EMP1, CD9, INHBB, LAMB3, KRT5, SLC7A1, PHLDA2, SPINT1, ALDH1A3, S100A2, S100P, SOX4, TNFRSF12A, ISG20, 1060P11.3, PDZK1IP1, ACOT9,
SELE, GPRC5A, CHAC1, PPP1R15A, CLTB, MMP7, MAP2K3, MICALL1

Decreased expression (42):
COBLL1, GRN, PSPH, NR2F1, ADH1B, CSF1R, SRGN, TMT1A, KCNMA1, TF, FABP1, ASPN, TFRC, H3-3B, NUP85, FCGBP, TYROBP, PAPSS2, HBB, ADAMDEC1, SERPINA1, ERBB2, PDGFD, RPS11, CPS1,
SYT1, ADIRF, CFB, BEX1, TMEM97, TNS3, CEBPA, MAGEA3, CXADR, OLFM4, BMP4, CD14, ALOX5AP, REG3A, UCP2, PBX1, CLCA1
